Gene list: LJP006 SKBR3 3H-sirolimus-0.37
Species: Homo sapiens
Database: Enrichr library LINCS L1000 Chem Pert
Set type: genes differentially expressed after treatment with a drug or compound
Resource: https://clue.io/

Up-regulated or higher (37):
AGR2 CCL18 COMP CPM CRIP1 CYBA DNAJC12 DSP EFNA1 EPCAM FNDC3B FXYD3 GNPTAB IGKC INHBA KCNN4 KRT17 KRT18 MBNL2 MMP9 MSX1 MT1M MTSS1 MUC5B NNMT
PDCD4 PLTP PON2 S100P SCGB2A1 SSR4 STEAP3 TNIP1 TRH TSC22D1 TSPAN1 TXNIP

Down-regulated or lower (47):
ADAMTS1, ADGRL2, AKR1B10, AKR1C1, AKR1C3, ALDH3A2, ATP6V1D, BLNK, CA2, CALML3, CASP1, CD24, CDC42EP3, CDH6, CLTB, CRCT1, CRNN, CYP4B1, DUOX2, EIF2S1, EPHA3, GPX3, HLA-DQA1, HOPX, HSPB8,
IGF2BP3, KLK10, KLK13, KLK7, KRT4, MAL, NIBAN1, OLFM4, P3H2, PDZK1IP1, PLEKHM1, PLXNC1, PPL, PRSS2, PTGER4, REG1A, REG1B, RGS5, RHCG, S100A12, SPINK1, TMEM158
